Organism: Homo sapiens
Source: Harmonizome dataset Tahoe Therapeutics Tahoe 100M Perturbation Atlas
Set type: drug perturbation
Association: gene-drug perturbation associations by differential expression of gene following drug perturbation
Measurement: gene expression by RNA-seq

Increased expression (100):
- FN1 (fibronectin 1)
- COL6A3 (collagen type VI alpha 3 chain)
- CADM1 (cell adhesion molecule 1)
- TGFBI (transforming growth factor beta induced)
- FNDC3B (fibronectin type III domain containing 3B)
- NDRG1 (N-myc downstream regulated 1)
- ATP13A3 (ATPase 13A3)
- TRIO (trio Rho guanine nucleotide exchange factor)
- LOXL2 (lysyl oxidase like 2)
- HSPA5 (heat shock protein family A (Hsp70) member 5)
- MYH9 (myosin heavy chain 9)
- SPOCK1 (SPARC (osteonectin), cwcv and kazal like domains proteoglycan 1)
- LDHA (lactate dehydrogenase A)
- KCNMA1 (potassium calcium-activated channel subfamily M alpha 1)
- CXCL8 (C-X-C motif chemokine ligand 8)
- FLNA (filamin A)
- LTBP1 (latent transforming growth factor beta binding protein 1)
- CD44 (CD44 molecule (IN blood group))
- ARRDC3 (arrestin domain containing 3)
- NAMPT (nicotinamide phosphoribosyltransferase)
- SOD2 (superoxide dismutase 2)
- TIMP3 (TIMP metallopeptidase inhibitor 3)
- EXT1 (exostosin glycosyltransferase 1)
- CAMTA1 (calmodulin binding transcription activator 1)
- YWHAZ (tyrosine 3-monooxygenase/tryptophan 5-monooxygenase activation protein zeta)
- NAV2 (neuron navigator 2)
- BHLHE40 (basic helix-loop-helix family member e40)
- EEF2 (eukaryotic translation elongation factor 2)
- SPTBN1 (spectrin beta, non-erythrocytic 1)
- PARP8 (poly(ADP-ribose) polymerase family member 8)
- SMAD3 (SMAD family member 3)
- FTH1 (ferritin heavy chain 1)
- PGK1 (phosphoglycerate kinase 1)
- GRB10 (growth factor receptor bound protein 10)
- PTK2 (protein tyrosine kinase 2)
- SPAG9 (sperm associated antigen 9)
- ITGA2 (integrin subunit alpha 2)
- STAT1 (signal transducer and activator of transcription 1)
- KLF7 (KLF transcription factor 7)
- TM4SF1 (transmembrane 4 L six family member 1)
- FMNL2 (formin like 2)
- RNF19A (ring finger protein 19A, RBR E3 ubiquitin protein ligase)
- CANX (calnexin)
- PDE10A (phosphodiesterase 10A)
- ICAM1 (intercellular adhesion molecule 1)
- AKT3 (AKT serine/threonine kinase 3)
- TSC22D2 (TSC22 domain family member 2)
- CTNNA1 (catenin alpha 1)
- ZFAND3 (zinc finger AN1-type containing 3)
- UBR4 (ubiquitin protein ligase E3 component n-recognin 4)
- ERRFI1 (ERBB receptor feedback inhibitor 1)
- ENO1 (enolase 1)
- JARID2 (jumonji and AT-rich interaction domain containing 2)
- SLC39A14 (solute carrier family 39 member 14)
- HSP90AB1 (heat shock protein 90 alpha family class B member 1)
- SLC5A3 (solute carrier family 5 member 3)
- POSTN (periostin)
- FAT1 (FAT atypical cadherin 1)
- YEATS2 (YEATS domain containing 2)
- TNFRSF10B (TNF receptor superfamily member 10b)
- NFKBIZ (NFKB inhibitor zeta)
- IL6ST (interleukin 6 cytokine family signal transducer)
- MTSS1 (MTSS I-BAR domain containing 1)
- PKM (pyruvate kinase M1/2)
- HIVEP2 (HIVEP zinc finger 2)
- YWHAQ (tyrosine 3-monooxygenase/tryptophan 5-monooxygenase activation protein theta)
- RERE (arginine-glutamic acid dipeptide repeats)
- HP1BP3 (heterochromatin protein 1 binding protein 3)
- RAD21 (RAD21 cohesin complex component)
- ERO1A (endoplasmic reticulum oxidoreductase 1 alpha)
- EEF1G (eukaryotic translation elongation factor 1 gamma)
- GANAB (glucosidase II alpha subunit)
- RND3 (Rho family GTPase 3)
- SLC6A6 (solute carrier family 6 member 6)
- HIP1 (huntingtin interacting protein 1)
- RASA2 (RAS p21 protein activator 2)
- OSBPL9 (oxysterol binding protein like 9)
- TENT4A (terminal nucleotidyltransferase 4A)
- DYNC1H1 (dynein cytoplasmic 1 heavy chain 1)
- ELL2 (elongation factor for RNA polymerase II 2)
- COL6A2 (collagen type VI alpha 2 chain)
- ADAM12 (ADAM metallopeptidase domain 12)
- NRIP1 (nuclear receptor interacting protein 1)
- PJA2 (praja ring finger ubiquitin ligase 2)
- HOOK2 (hook microtubule tethering protein 2)
- ESYT2 (extended synaptotagmin 2)
- RLF (RLF zinc finger)
- ANXA2 (annexin A2)
- RPN1 (ribophorin I)
- SEC61A1 (SEC61 translocon subunit alpha 1)
- RBM39 (RNA binding motif protein 39)
- ZNF292 (zinc finger protein 292)
- RTN4 (reticulon 4)
- USP3 (ubiquitin specific peptidase 3)
- DPYSL2 (dihydropyrimidinase like 2)
- RUNX1 (RUNX family transcription factor 1)
- UGCG (UDP-glucose ceramide glucosyltransferase)
- ADAM17 (ADAM metallopeptidase domain 17)
- HSP90B1 (heat shock protein 90 beta family member 1)
- CALR (calreticulin)

Decreased expression (100):
IGFBP3, MT2A, GAPDH, TMSB10, NKAIN3, VIM, SPARC, GLIS3, ZBTB20, FTL, COL1A1, PALLD, COL1A2, VEGFA, PDLIM5, CYB5R3, B2M, VCL, TMEM158, EIF1, RPL35A, PSD3, RPS6, EGR1, EDIL3,
RPS8, HLA-B, LIMA1, HLA-A, RABGEF1, AKAP9, IGFBP7, VPS13B, ZNF644, LGALS1, LRRFIP1, STC1, DPYD, ANKRD28, VMP1, MBNL1, MT1X, RSU1, CALM1, TIMP1, MAML2, TPT1, SEC22A, MARCKS, TMF1,
ATM, NABP1, CALD1, GOLGB1, S100A10, COG5, TTC3, NSMCE2, WRN, S100A9, DST, RPS14, TRPS1, HMGA2, SEMA5A, WWTR1, RPS19, CNTN5, RPL28, TPM1, BBS9, CLMP, TPM4, ADAMTS6, PLCB1,
MTHFD2L, TXNRD1, FAM177A1, CSPP1, GOSR2, RPL31, RPL8, RPL36, PSMA7, ENO2, INTS6, BPTF, SORBS2, EXOC6B, NEK11, TRPC1, INHBA, RPL32, SQLE, KIAA1328, CST3, AHI1, SRGAP1, OFD1, GLG1

Gene set: Pimozide_HS-578T
Pimozide perturbation in HS-578T cell line (Tahoe Therapeutics)
